Organism: Mus musculus
Source: LncRNA2Target, expression changes after lncRNA knockdown or overexpression

Genes that go up (215):
1500035N22Rik, 1700012C14Rik, 2700029L08Rik, 4921522P10Rik, 4930556N13Rik, 6720475M21Rik, 9130227L01Rik, AA672651, Abhd3, Actb, AI847159, Alg10, Ankle2, Ap3m1-ps, Arf4os, Arpc3, Arsk, Asb1, Atl3, Atp5f1b, Atp6v1c2, AU015836, Bbs12, Blm, Bnip3,
Bod1l, Cbx3, Cbx5, Ccdc149, Cdh10, Cdk15, Cdk17, Cenpf, Cep192, Ciroz, Cnksr2, Cnot6, Cops2, Cox8b, Crry-ps, Cse1l, Csn3, Cyria, Cyth3, D6Ertd527e, Dars2, Ddx5, Dkc1, Dnah3, Ear1,
Eef1g, Eid1, Eif4a1, Eif4b, Eif4g2, EU599041, Fbxl16, Fetub, Foxd4, Frrs1, Gcat, Gkn3, Gm1123, Gm12508, Gm12596, Gm13252, Gm13267, Gm13642, Gm13859, Gm14227, Gm14760, Gm15454, Gm15916, Gm16060, Gm16523,
Gm16581, Gm17082, Gm17244, Gm17276, Gm17828, Gm18244, Gm19040, Gm19688, Gm20568, Gm2225, Gm26515, Gm2840, Gm29759, Gm30411, Gm30671, Gm32443, Gm32999, Gm35037, Gm35657, Gm36120, Gm45752, Gm4755, Gm5445, Gm5461, Gm6125,
Gm6425, Gm8051, Gm8326, Gm8523, Gm8584, Gm9085, Gm9785, Gm9899, Gpat2, Grin2c, Gucy2e, Gzf1, Gzma, H2-Pa, Haus1, Hgd, Hmgcs1, Hmgn2-ps1, Hnrnpa2b1, Hoxaas2, Hsp90ab1, Hspa8, Htr1b, Igha, Ighv1-17,
Ighv1-69, Ighv9-4, Ikzf5, Impdh1, Ipo7, Islr, Kif23, Kif5b, Kit, Klra4, Lama2, Lars2, Lcp1, Lhfpl3, Lpin3, Matr3, Mc1r, Mir7059, Mmp11, mt-Tc, Myh14, Myoz1, Mzt1, Naf1, Nap1l1,
Nap1l3, Net1, Ngb, Npm1, Nps, Nqo1, Nras, Nucleolin, Nup58, Or10z1, Or11a3-ps1, Or6b2, Or6c66b, Pabpc1, Pak5, Plekha5, Plet1, Prg2, Prkar2b, Ptp4a1, Pus10, Qki, Rab11a, Rnf170-ps, Rpl27a-ps4,
Rpl3, Rpl4, Rpl7, Rpl9, Rps27a, Rps3a1, Rps4x, Rwdd4a, Scnn1b, Serinc3, Sh3rf3, Skp2, Slc16a1, Slc38a5, Smim9, Snora5c, Srsf10, Srsf3, Srsf6, Stag2, Svip, Taf2, Tanc2, Thap2, Themis,
Thpo, Tnks2, Tomm70a, Trav10n, Tsr1, Tsx, Uba52-ps1, Ube2z, Ube3a, Vwce, Wdr3, Zfand4, Zfp300, Zfp426, Znf83

Genes that go down (315):
Psap Gbp7 4933437G19Rik Hnrnpa0 Oasl1 5430420F09Rik Cox14 Ak5 Gm18760 Gm33543 9130017K11Rik Gm7443 Pcdhga4 Gm7370 Kcnc1 Oas1d Ccn5 Tmem236 Rnpepl1 Mir6910 Iglon5 Gm5148 Sdc3 Raet1a Gvin4
Myh11 Gm16525 Or4b12 Cxcl10 B2m Ighg2c Ddx28 Col10a1 Lrrc7 Tcstv6a Cdhr5 Gm6916 Uhmk1 Ighm Syvn1 Shisa5 Gclm Bicdl2 Gpr55 Hspa1a Gm22043 Ighv1-63 Gm13712 Gm15470 Gm2974
Ngef 1700120B22Rik Gm26666 Myl6 Pitpnm1 4930580E04Rik Axl Gm3716 Adam23 1700016J18Rik Gm13495 Ighv10-1 Gm6077 Or2y1f Jade2 Gm14965 D330025C20Rik Mndal Alas2 Dusp1 8430432A02Rik Gm10344 Dtx3l Or52z1 Clec2e
Ubb-ps Acta2 Gm46436 Znfx1 Ifitm3 Gm5987 Misfadt Klra3 Gm12185 Rasef Zfp957 Mir6938 Eif4g1 H2-Ab1 Pax6 Best4-ps Serpina3g Glod5 Gm19345 Gm10088 Csmd1 Igkv4-75 Irf2bp2 Selenos Mmp21
Usp12 Gm18774 Irgc Zcchc2 Vac14 Jchain Gm16090 Tex26 Slc25a5-ps Ptch2 Gm19325 Tcap Airn Prkag3 Ifi209 Ydjc Gm7741 Gm7162 A530053M12Rik Creg1 Slfn9 Alox8 Sh3bp5 Itgb3 Or52ae9
Gbp4 Rpl19 Cyp27b1 Gm4793 Gm12176 Cnp Txndc15 Mcpt4 Erap1 Gm6043 Samhd1 Mbd6 Ms4a4c Pepf Npc1 Moxd2 Mir7049 Sec61bl Arhgap22 Omg Ube2l6 Ighv11-2 Phospho1 Ankrd2 Bcar3
Mir3079 Ddx1 2310039L15Rik Vmn2r44 Pcdhgc5 Gm6209 Smim48 Gm43305 Rassf4 Bst2 Irf4 Pla2g4c-ps B3galt9 Zfpm2 Rpl32 Dhcr24 2310040G07Rik Gm16177 Nkd2 Usp46os1 Igkv14-126 Card14 Spata22 Gm13840 4930442H23Rik
Gm32914 Rnf213 1700025A08Rik Lgals3bp Hoxc5 Lrp3 Gm18988 2610042L04Rik Gm11877 A930015P04Rik Sdf4 Gm2270 Gm43247 Gm19589 Opn3 Mir695 mt-Atp8 A530083M17Rik Mir709 Clcn6 A330076C08Rik Mpeg1 Ccl19-ps5 Apol9b Runx3
Asic3 Gm14472 BC147527 Naaladl2 Npy1r Cd40 Rps8 Parp14 Ffar4 Slc7a5 Gm18388 Arhgef7 Slc5a1 Trim12c Rplp2 Gm11975 Pramel3e Dcxr Gm32688 Clca3a1 Helz2 Selp Gm42031 Gsta3 Ms4a4b
Gm14007 Rpl28-ps3 Dnaaf19 Gm19024 1700049J03Rik Gm6311 Art2b Ifi213 Isg15 Mir6365 Rpl3l Stat2 Il34 Gm32536 H2-K1 Iglc3 Gm42573 Apmap Rps2 Gm35405 Gsdmc4 Tnfrsf19 Nav2 mt-Co1 Gm8982
Serpina3f Gm30382 Grn Ly6d C79798 Gm43028 Rbfox3 Fcrlb Npb Ndrg2 Apol7a Fbxo9 Ddost Uba7 Spon2 Gm9795 Fgf15 Itga2b Gm45609 Map3k11 Gpr174 9330198N18Rik Rem1 Hmgb1-ps4 Gm13274
Slc5a2 Plscr1l1 Ctss Gm12470 Mir196a-1 Mir3076 Stfa2l1 Ly6e Wdr86 Gm11274 Igkv8-34 Fcgr2b Gm10687 Dlk2 Epsti1 Mzb1 Trmt1l 4930557J02Rik Usf2-ps1 Col6a1 Ms4a1 Gm15326 4930447F24Rik Igkc Scel
Mpzl3 H2-D1 Gm8325 5033404E19Rik Samt3 Cacna2d1 Gm8880 Larp6 Dnajc7 Ascl3 Mmp27 Lrp2bp Cd74 Gm12915 Kndc1

Experiment: lncHSC experiment 253
